# LJP006 A549 24H-MK-2206-10

Organism: Homo sapiens
Source: Enrichr library LINCS L1000 Chem Pert
Set type: genes differentially expressed after treatment with a drug or compound
Resource: https://clue.io/

Up-regulated or higher (110):
ASAH1 TRIB3 DHCR7 HACD1 CDKN2A MXI1 FAM50A MAFF BNIP3L CYP51A1 EBP BEX3 HMGCS1 TSC22D3 VAT1 GRN WIPI1 TRAPPC6A TFPI NTS SREBF2 SDCBP SLC1A1 NPY1R SYNGR3
TPP1 AMDHD2 GNS GSDME RTL8C FDPS LSS SCD HMGCR STXBP1 DDX3Y SC5D SLC2A6 KDM5D NPC1 ORAI3 FBLN1 EIF1AY ESYT1 ERG28 CCNG2 SLC38A2 SFRP1 SQLE NEU1
LIPA NPC2 OSBPL1A RIMS3 IRS2 DUSP6 HEXB OPTN NSDHL DNAJC6 SOX4 SLC2A3 ALDOC SERPINB2 TIPARP LDLR CDKN1C PHYH LDOC1 AGTR1 FADS2 DCLK1 HMOX1 WDR13 EEF1A2
SGK1 SPP1 RAB33A MSMO1 LGALS8 GNPDA1 TAX1BP3 MMD CTSV FDFT1 PTGS2 GULP1 DHCR24 ANXA4 IDI1 PNPLA3 HPGD SPON2 ELOVL6 TPBG CUTA FADS1 MGLL GLS DUSP4
ENO2 CTSA QPRT TSPAN8 ACAT2 INSIG1 FLRT2 AACS GPR137B NXN

Down-regulated or lower (53):
- DLGAP5 (DLG associated protein 5)
- LYZ (lysozyme)
- MYCBP (MYC binding protein)
- REG3A (regenerating family member 3 alpha)
- LPL (lipoprotein lipase)
- UCHL3 (ubiquitin C-terminal hydrolase L3)
- NCAM1 (neural cell adhesion molecule 1)
- CXCL11 (C-X-C motif chemokine ligand 11)
- COL3A1 (collagen type III alpha 1 chain)
- KHDRBS3 (KH RNA binding domain containing, signal transduction associated 3)
- OLFM4 (olfactomedin 4)
- GBP1 (guanylate binding protein 1)
- UBE2C (ubiquitin conjugating enzyme E2 C)
- DHRS2 (dehydrogenase/reductase 2)
- KRT13 (keratin 13)
- RFC3 (replication factor C subunit 3)
- PDLIM3 (PDZ and LIM domain 3)
- IGFBP5 (insulin like growth factor binding protein 5)
- LSM5 (LSM5 homolog, U6 small nuclear RNA and mRNA degradation associated)
- CDC25A (cell division cycle 25A)
- KRT4 (keratin 4)
- CSE1L (chromosome segregation 1 like)
- RCAN1 (regulator of calcineurin 1)
- BUB1 (BUB1 mitotic checkpoint serine/threonine kinase)
- RAB25 (RAB25, member RAS oncogene family)
- KIF15 (kinesin family member 15)
- TSPAN13 (tetraspanin 13)
- CNN3 (calponin 3)
- CDK1 (cyclin dependent kinase 1)
- CPE (carboxypeptidase E)
- GRWD1 (glutamate rich WD repeat containing 1)
- EIF5A (eukaryotic translation initiation factor 5A)
- VRK1 (VRK serine/threonine kinase 1)
- SPARCL1 (SPARC like 1)
- MCM10 (minichromosome maintenance 10 replication initiation factor)
- HJURP (Holliday junction recognition protein)
- ODC1 (ornithine decarboxylase 1)
- ALDH3A1 (aldehyde dehydrogenase 3 family member A1)
- CCN2 (cellular communication network factor 2)
- IGHM (immunoglobulin heavy constant mu)
- CXCL10 (C-X-C motif chemokine ligand 10)
- XIST (X inactive specific transcript)
- HLA-DQA1 (major histocompatibility complex, class II, DQ alpha 1)
- HBB (hemoglobin subunit beta)
- HLA-DQB1 (major histocompatibility complex, class II, DQ beta 1)
- CXCL14 (C-X-C motif chemokine ligand 14)
- BOP1 (BOP1 ribosomal biogenesis factor)
- LEF1 (lymphoid enhancer binding factor 1)
- TRIP13 (thyroid hormone receptor interactor 13)
- DLD (dihydrolipoamide dehydrogenase)
- EXOSC4 (exosome component 4)
- PITX1 (paired like homeodomain 1)
- LOXL1 (lysyl oxidase like 1)
